# BRD-K62810658_PD 98059_HA1E_6.0_h_10.0_um

Organism: Homo sapiens
Source: Harmonizome dataset LINCS L1000 CMAP Signatures of Differentially Expressed Genes for Small Molecules
Set type: small molecule perturbation
Association: gene-small molecule associations by differential expression of gene following small molecule perturbation
Measurement: gene expression by L1000 assay

Increased expression (79):
1060P11.3, A2M, ADGRL2, ALOX5AP, ATP11B, AUTS2, BSG, C1QA, C1QB, CASP1, CCND2, CD74, CEACAM6, CKB, CRABP2, CTNND1, CXCL10, CXCL11, DENND1B, DEPP1, EDNRA, EGLN3, EXPH5, FASN, GBP1,
HNMT, HOPX, IDO1, IFI27, IFNAR1, IGFBP2, IGKC, IGL, IMPA2, JCHAIN, LAPTM5, LGALS8, LPAR6, MB, MEIS2, MEST, MTSS1, NEFH, NID1, NUPR1, NXN, OLFML2A, P3H2, PBX1, PCBP2,
PDLIM3, PIK3CA, PLD3, PLIN2, PPDPF, RARRES2, RCAN2, RNASE1, RNASE6, RSAD2, RTN2, S100A9, SCGB1D2, SELENBP1, SELENOP, SERPINF1, SERPING1, SHB, SLC27A3, SLC6A8, SPARCL1, SPON2, STON1, TES, TNFRSF21,
TNFSF10, TNNT1, XCL1, ZNF395

Decreased expression (40):
- ALCAM (activated leukocyte cell adhesion molecule)
- ANPEP (alanyl aminopeptidase, membrane)
- ANXA5 (annexin A5)
- CALB1 (calbindin 1)
- CDH2 (cadherin 2)
- CIAPIN1 (cytokine induced apoptosis inhibitor 1)
- CPVL (carboxypeptidase vitellogenic like)
- CSGALNACT1 (chondroitin sulfate N-acetylgalactosaminyltransferase 1)
- CXCL12 (C-X-C motif chemokine ligand 12)
- CXCL5 (C-X-C motif chemokine ligand 5)
- CXCL8 (C-X-C motif chemokine ligand 8)
- CYBA (cytochrome b-245 alpha chain)
- CYCS (cytochrome c, somatic)
- CYP1B1 (cytochrome P450 family 1 subfamily B member 1)
- DCBLD2 (discoidin, CUB and LCCL domain containing 2)
- DKK1 (dickkopf Wnt signaling pathway inhibitor 1)
- GOLT1B (golgi transport 1B)
- GRB14 (growth factor receptor bound protein 14)
- HOXC6 (homeobox C6)
- HSPH1 (heat shock protein family H (Hsp110) member 1)
- IL1R2 (interleukin 1 receptor type 2)
- IL6ST (interleukin 6 cytokine family signal transducer)
- KDELR3 (KDEL endoplasmic reticulum protein retention receptor 3)
- MAB21L2 (mab-21 like 2)
- MAL (mal, T cell differentiation protein (MAL blood group))
- MT1F (metallothionein 1F)
- MT1H (metallothionein 1H)
- MT1X (metallothionein 1X)
- PF4 (platelet factor 4)
- PNP (purine nucleoside phosphorylase)
- PPIF (peptidylprolyl isomerase F)
- PRR7 (proline rich 7, synaptic)
- PTMA (prothymosin alpha)
- RARRES1 (retinoic acid receptor responder 1)
- RCAN1 (regulator of calcineurin 1)
- SFRP1 (secreted frizzled related protein 1)
- SRSF7 (serine and arginine rich splicing factor 7)
- TFF1 (trefoil factor 1)
- TGFBR2 (transforming growth factor beta receptor 2)
- TIPARP (TCDD inducible poly(ADP-ribose) polymerase)
